Organism: Homo sapiens
Source: Enrichr library LINCS L1000 Chem Pert
Set type: genes differentially expressed after treatment with a drug or compound
Resource: https://clue.io/

Up-regulated or higher (49):
- ABL1 (ABL proto-oncogene 1, non-receptor tyrosine kinase)
- ADAM20 (ADAM metallopeptidase domain 20)
- AGL (amylo-alpha-1,6-glucosidase and 4-alpha-glucanotransferase)
- ANXA11 (annexin A11)
- APEH (acylaminoacyl-peptide hydrolase)
- ARHGAP28 (Rho GTPase activating protein 28)
- ARL4A (ARF like GTPase 4A)
- ATG12 (autophagy related 12)
- ATP9A (ATPase phospholipid transporting 9A)
- ATXN10 (ataxin 10)
- BATF (basic leucine zipper ATF-like transcription factor)
- CA12 (carbonic anhydrase 12)
- CACYBP (calcyclin binding protein)
- CASK (calcium/calmodulin dependent serine protein kinase)
- CBFA2T2 (CBFA2/RUNX1 partner transcriptional co-repressor 2)
- CBLL1 (Cbl proto-oncogene like 1)
- CDK2 (cyclin dependent kinase 2)
- CDS2 (CDP-diacylglycerol synthase 2)
- CFAP45 (cilia and flagella associated protein 45)
- CHRDL1 (chordin like 1)
- CIZ1 (CDKN1A interacting zinc finger protein 1)
- CLCN7 (Cl-/H+ antiporter 7)
- CLCNKB (chloride voltage-gated channel Kb)
- CLDN7 (claudin 7)
- CLTA (clathrin light chain A)
- CYB5B (cytochrome b5 type B)
- DDX19A (DEAD-box helicase 19A)
- DLGAP1 (DLG associated protein 1)
- DLGAP4 (DLG associated protein 4)
- DNAJC9 (DnaJ heat shock protein family (Hsp40) member C9)
- DSG2 (desmoglein 2)
- DTL (denticleless E3 ubiquitin protein ligase adapter)
- EP400 (E1A binding protein p400)
- EPHA3 (EPH receptor A3)
- ERAP1 (endoplasmic reticulum aminopeptidase 1)
- FICD (FIC domain protein adenylyltransferase)
- GGA2 (golgi associated, gamma adaptin ear containing, ARF binding protein 2)
- GJB3 (gap junction protein beta 3)
- GNB5 (G protein subunit beta 5)
- GPR12 (G protein-coupled receptor 12)
- GPRASP3 (G protein-coupled receptor associated sorting protein family member 3)
- HK2 (hexokinase 2)
- LOX (lysyl oxidase)
- MSH6 (mutS homolog 6)
- NAXD (NAD(P)HX dehydratase)
- NOTCH1 (notch receptor 1)
- NUCB2 (nucleobindin 2)
- PTK2B (protein tyrosine kinase 2 beta)
- STXBP1 (syntaxin binding protein 1)

Down-regulated or lower (32):
ACSBG1, ADRB3, ANGEL2, APRT, ATF7IP, ATP2A3, BIRC3, CDH2, CEP68, CFAP68, CLU, CUL4B, DHDDS, DNASE2, DPYD, ENSA, ID4, IDE, LINC00574, MIA2, MYO1F, NCK2, NPHP4, NUDT21, PRL,
PSMC6, PWP1, RNMT, RRN3, TMCO1, TOP2A, ULK2

Set: CPC016 A549 24H-y 134-10.0
